Organism: Homo sapiens
Source: ChEA3 benchmark signatures
Content: genes that go down after a single transcription factor is knocked out, knocked down or overexpressed (GEO study)

Genes (290):
MTHFD1 CENPE MAPK1IP1L FBN1 INPP5D MAN2B1 ANTXR1 EIF3F PGM1 ACADVL EIF6 UBR4 CRTAP MYCBP2 CPSF2 GSK3B EIF3CL ANXA6 FADS1 SUN2 XPO5 MT-ATP6 POGLUT3 KIF11 PANK3
SQLE SNRNP200 MAGED2 CCNI MTRNR2L12 MT-CO3 DDX17 NUMA1 CLCN3 IQGAP1 SUGP2 NSD2 JUP GLYR1 WDTC1 IPO9 SMN1 DYNC1H1 NEMP1 DVL2 ADAR CAPN2 MKI67 CSDE1 MTOR
RPLP0 TNFRSF10B HDLBP NSD3 CNKSR3 PRRC2A MT-ND2 PXDN LRIG1 FLOT2 DHX40 RPS28 MCM4 RAB21 TM9SF3 MCM5 ACTG1 MT-ND1 MT-ND5 TRIP12 CFAP46 MT-ND3 STAT5A RAD50 PPM1F
EFTUD2 SRP68 POLR3A AMOT SOD2 IREB2 NBR1 DCP2 ANKRD40 PRKDC COG4 TRRAP R3HDM2 CLIC4 MYO6 MDM2 TSC2 ZKSCAN8 HNRNPUL1 MT-ND4 EIF3L COL16A1 CLDN2 CD99L2 FOXP4
MECP2 BLM RBM10 BLOC1S5-TXNDC5 RACK1 IGSF3 SMC4 AEN TAOK1 NCAPG TGOLN2 LONP2 RNF213 CKAP2 TOP2A SMARCA1 MYH10 UBP1 CSE1L SRSF10 NCOA4 HSPA8 TPR SUN1 DSG2
AP1B1 TARDBP RCN1 ARHGEF12 IQGAP3 MYO1E GPBP1 NUP62 ICMT YBX3 PRRC2B GGA2 TRIP10 VCAN RPL11 GNAS LBR NDUFV1 NFE2L1 STAT1 PFKL FANCD2 GOLGA4 HUWE1 PRPF40A
MCM6 UBE2A MCM7 CEP350 NACA TTC3 LITAF SSPOP MT-CO2 REV3L CEP250 SPECC1L KMT2A TRIM25 MAVS NUCKS1 USP33 RPS4X DDX5 IGF2 MAGED1 RPL36 SND1 SEC14L1 SUMF2
SPDL1 NASP YWHAH EXO1 PI4KA GNL1 AGRN COPB1 OPTN BAZ2A EXOC7 ARPIN KHDRBS1 MT-ND6 TOP2B BLOC1S6 CCNG1 COL11A2 PHKB EEF1G GOLGB1 EIF3M NOMO2 MAP4 TUBB2A
TMEM63A RPL3 LOC102724560 EIF4B IGF2BP2 ICAM1 COQ8A ZC3H11A SKP2 BPTF SMARCC1 TARBP1 RPL18 MBTPS1 SPTAN1 RALGDS XRCC5 CERS2 IGF2BP1 POLR2J3 MPRIP FANCI CDC42BPA CYFIP2 RPL7
MTR STAG2 PHGDH RPL15 CDK5RAP2 ANKHD1-EIF4EBP3 PTK7 QSER1 OGT MTATP6P1 BCL2L13 USP1 SREBF2 RPN2 TSC22D3 EIF2S3 LAMC1 NAP1L1 TANC1 MTRNR2L8 ZNF638 KHDC4 PRPF8 MT-CYB CHD8
GLG1 CHD4 HP1BP3 NUP210 GNG4 KMT2C CBX5 ATAD5 ARFGEF1 DYNC2H1 MTND4P12 USP11 GRHPR TLN1 COPA NCAPD2 FTH1 MT-CO1 PABPC1 EEF2 COL6A1 TCOF1 CENPF GREB1L MT-ND4L
SPEN MRC2 RBMX TP53 ZNF445 BHLHE40 EIF4EBP2 ALG10B TFG TXLNA SRRM1 SEPTIN8 DCTN4 MOV10 ARF1

Experiment: RELA OE HEK293 HUMAN GSE57027 RNASEQ DOWN
